Organism: Homo sapiens
Source: Harmonizome dataset NIBR DRUG-seq U2OS MoA Box Gene Expression Profiles
Set type: drug perturbation
Association: gene-drug perturbation associations by differential expression of gene following drug perturbation
Measurement: gene expression by RNA-seq

Increased expression (66):
CST3, RPL18A, CRYAB, ATP6V0B, FAU, C19orf33, LGALS1, APRT, ROMO1, RPS29, COX8A, TMSB10, UBA52, RPS27, MCM4, RPS19, RPL28, RPS21, ETHE1, RPLP2, GUK1, UQCR11, MYL2, COX6A1, UBC,
LSM7, RPS9, MRPL14, TNNI3, NDUFS4, NDUFA11, SSR4, KRT18, PFDN5, RPS16, MICOS13, RPS15, POLR2L, SELENOM, RPL37A, RPL31, C12orf57, MRPL52, RPL38, TMA7, RPP21, UQCRQ, RPL27, RPLP1, COX6B1,
RPL37, YIF1A, COX5B, UFM1, UQCR10, RPL10A, CDC20, ZNF90, RPS25, TRMT112, MRPL41, PTP4A3, CD63, ECI1, RPL19, IFITM3

Decreased expression (30):
LRRC37B, LARS2, HNRNPAB, HOMER1, RAB43, NFKBIA, TARDBP, PKM, YBX3, NDN, PPM1G, LASP1, SF3B4, TFG, IGSF8, OS9, SF3A1, ESYT1, SEZ6L2, PREB, SMPDL3B, GOLGA4, CKAP4, EI24, MRGBP,
TUBB6, LRIG3, RNF5, APEX2, ELAVL1

Gene list: AF-65-CU85_10uM
Dose=10uM, 2-Amino-4-phosphonobutyric acid, mgluR6 Antagonists targeting GRM6 (Novartis, 2207)
Link: https://pubchem.ncbi.nlm.nih.gov/compound/2207
